Organism: Homo sapiens
Source: Enrichr library LINCS L1000 Chem Pert
Set type: genes differentially expressed after treatment with a drug or compound
Resource: https://clue.io/

Up-regulated or higher (77):
ASAP3, CD84, KCNJ12, CIB2, ATRX, CR2, AKR1B1, DECR2, ARHGAP28, RTN3, SZRD1, NPM1, KRT7, PRPF40A, KDM6A, CDC40, TLK1, ZWILCH, MNAT1, CARMIL1, MEAK7, AQP1, ASXL2, ZSCAN2, KDELR3,
DLGAP4, CPNE3, P2RY2, ZSCAN5A, ZSWIM1, HPRT1, APMAP, ITFG2, IGFBP1, IFNA2, STX1A, RANBP2, WASHC3, KIR2DL2, NUDT21, PSMC6, IDH3A, DNASE1L1, HHEX, RBCK1, ZSCAN18, ZXDC, KRT33A, TCF3, TOMM70,
NR0B2, IFT122, NAXD, DNAI2, CBFA2T2, KCNJ9, CDC45, ARL4C, NTS, CACYBP, EBAG9, ZWINT, TRIM13, PLEKHH3, KLK10, CAPZA2, CA12, TBL1Y, BICD1, RAB11B, ATP2B1, NCKAP1, BATF, P2RY14, NR0B1,
NUP98, FBXL12

Down-regulated or lower (48):
DNAH3 APPBP2 IGF2R CH25H PODNL1 GPAA1 ADCY9 AOAH SCAMP1 HDAC6 CGREF1 SPAG7 DENR SMC1A FUBP1 PAGR1 CCKBR AREG PPIL2 PRCP CALM1 LYST C11orf71 HNRNPH2 FKBP4
NOTCH2 CUL9 CA4 TAPBPL COLGALT2 ADM CAPZB CAPN10 STAT3 HAP1 ADK AGK DYNC1LI2 RECK ZNF148 CD33 ELAVL1 FBXO9 SGF29 ANAPC5 PI3 CHIC2 TMEM97

Gene set: CPC006 HEC108 6H-cot-10b-44.4
